Organism: Homo sapiens
Source: Enrichr library LINCS L1000 Chem Pert
Set type: genes differentially expressed after treatment with a drug or compound
Resource: https://clue.io/

Up-regulated or higher (77):
ABCA5, ABCD1, ACAT2, AGPAT1, AKAP1, AKAP9, APMAP, ARFIP2, ARHGAP29, ARL4C, ARPP19, ARSJ, ASB4, ATXN1, ATXN7L1, BASP1, BCL7B, BEST2, C6orf62, CACNA1D, CALM1, CAT, CDC14B, CDK10, CEP57,
CMPK1, CPNE3, CRYGA, CRYGC, CTSS, CYB5B, DDR1, DDX52, DHRS12, DMTN, DYNLL1, ECEL1, EI24, ENPP1, EPB41L1, FAM117A, FLII, FZD1, GAPDH, GHR, GK, GNAI3, GNAQ, GUCY1B2, HLA-DRA,
HNRNPL, IFNA2, IL13RA1, INHBA, INPP1, IQGAP1, KAT7, KHDC4, KHDRBS3, L1CAM, LPGAT1, MELK, MIF, MTMR7, NAXD, NOTCH1, PLCB3, PLXND1, PRY, PTK2B, RETREG2, SIRAL2, SLC11A2, ST3GAL6, STAMBP,
TMEM230, TMEM97

Down-regulated or lower (84):
- AASDHPPT (aminoadipate-semialdehyde dehydrogenase-phosphopantetheinyl transferase)
- ABI2 (abl interactor 2)
- ACAA2 (acetyl-CoA acyltransferase 2)
- ACVR1 (activin A receptor type 1)
- ADCK2 (aarF domain containing kinase 2)
- ADSL (adenylosuccinate lyase)
- AHR (aryl hydrocarbon receptor)
- ALDH9A1 (aldehyde dehydrogenase 9 family member A1)
- ALDOA (aldolase, fructose-bisphosphate A)
- ALG12 (ALG12 alpha-1,6-mannosyltransferase)
- ALX3 (ALX homeobox 3)
- ARHGAP33 (Rho GTPase activating protein 33)
- ARHGEF3 (Rho guanine nucleotide exchange factor 3)
- ARL3 (ARF like GTPase 3)
- ATP6V0A1 (ATPase H+ transporting V0 subunit a1)
- ATP8B2 (ATPase phospholipid transporting 8B2)
- ATRAID (all-trans retinoic acid induced differentiation factor)
- BLCAP (BLCAP apoptosis inducing factor)
- CASP1 (caspase 1)
- CDC45 (cell division cycle 45)
- CDH6 (cadherin 6)
- CEACAM5 (CEA cell adhesion molecule 5)
- CFLAR (CASP8 and FADD like apoptosis regulator)
- CHRNG (cholinergic receptor nicotinic gamma subunit)
- CLEC1B (C-type lectin domain family 1 member B)
- COIL (coilin)
- CYTH1 (cytohesin 1)
- DPYD (dihydropyrimidine dehydrogenase)
- DYNC2LI1 (dynein cytoplasmic 2 light intermediate chain 1)
- EIF4A1 (eukaryotic translation initiation factor 4A1)
- EPHB1 (EPH receptor B1)
- FERMT2 (FERM domain containing kindlin 2)
- FRMPD4 (FERM and PDZ domain containing 4)
- FZD9 (frizzled class receptor 9)
- GAPDH (glyceraldehyde-3-phosphate dehydrogenase)
- GRB10 (growth factor receptor bound protein 10)
- HBB (hemoglobin subunit beta)
- HLA-DMA (major histocompatibility complex, class II, DM alpha)
- HLF (HLF transcription factor, PAR bZIP family member)
- HSD17B11 (hydroxysteroid 17-beta dehydrogenase 11)
- HUS1 (HUS1 checkpoint clamp component)
- IER3IP1 (immediate early response 3 interacting protein 1)
- IFNA14 (interferon alpha 14)
- IFNGR1 (interferon gamma receptor 1)
- IGSF9B (immunoglobulin superfamily member 9B)
- INPP5D (inositol polyphosphate-5-phosphatase D)
- JPT2 (Jupiter microtubule associated homolog 2)
- KNG1 (kininogen 1)
- KNL1 (kinetochore scaffold 1)
- LGI1 (leucine rich glioma inactivated 1)
- LINC01565 (long independently transcribed non-coding RNA 1565)
- LOC339290
- LRFN4 (leucine rich repeat and fibronectin type III domain containing 4)
- NOSIP (nitric oxide synthase interacting protein)
- NPHS1 (NPHS1 adhesion molecule, nephrin)
- NPHS2 (NPHS2 stomatin family member, podocin)
- NR2E3 (nuclear receptor subfamily 2 group E member 3)
- NRIP3 (nuclear receptor interacting protein 3)
- NRSN2 (neurensin 2)
- NRTN (neurturin)
- NTRK2 (neurotrophic receptor tyrosine kinase 2)
- NUCB2 (nucleobindin 2)
- NUP133 (nucleoporin 133)
- PLK1 (polo like kinase 1)
- PLSCR2 (phospholipid scramblase 2)
- PMM2 (phosphomannomutase 2)
- PPP2R5D (protein phosphatase 2 regulatory subunit B'delta)
- PTGER3 (prostaglandin E receptor 3)
- PVR (PVR cell adhesion molecule)
- RAB14 (RAB14, member RAS oncogene family)
- RABEPK (Rab9 effector protein with kelch motifs)
- SHB (SH2 domain containing adaptor protein B)
- SLC29A1 (solute carrier family 29 member 1 (Augustine blood group))
- TAF6 (TATA-box binding protein associated factor 6)
- TALDO1 (transaldolase 1)
- TANC2 (tetratricopeptide repeat, ankyrin repeat and coiled-coil containing 2)
- TCF12 (transcription factor 12)
- TCF3 (transcription factor 3)
- TESK1 (testis associated actin remodelling kinase 1)
- TOP2A (DNA topoisomerase II alpha)
- TSPAN3 (tetraspanin 3)
- VCL (vinculin)
- ZNF821 (zinc finger protein 821)
- ZNF83 (zinc finger protein 83)

Set: CPC014 SKB 24H-vorinostat-10.0
